MELK
Homo sapiens, Enrichr library LINCS L1000 CRISPR KO Consensus Sigs

Set type: genes differentially expressed after knockdown, knockout, mutation or overexpression of the named gene
Resource: https://maayanlab.cloud/sigcom-lincs/#/Download

Up-regulated or higher (249):
RBM3, NPEPL1, CNN1, CEACAM8, CXCL5, ERBB4, LCK, SAT1, BPIFA1, RRAGD, CLEC5A, FOXF1, PELO, NXT1, NAV2, MBOAT7, NBL1, TRIB2, AFP, CHPT1, RPS27L, LY96, NCF4, KLK6, PTX3,
HSPA2, DYRK3, GAPDH, POU2AF1, CD9, CXCL8, MLPH, PLN, FCN1, CXCL3, SERPINA1, GEMIN6, S100A12, JUN, TBC1D8, VWF, TMEM127, STATH, LXN, SLC6A14, RND3, ELF1, TUBA1A, HEY1, RCN2,
ADGRE5, SPR, DSG2, ODAM, ALDH3A1, CEACAM6, DUSP1, PPP1R3C, MCOLN1, RANBP2, YWHAE, CD1B, ENC1, ZBTB16, FOSL2, ZNF395, PDZK1IP1, MGAM, IVNS1ABP, CLEC2B, CAMK2N1, BIK, RCN1, PAEP, CRK,
SMURF2, GALNT14, ABLIM1, M6PR, DUSP3, DSTN, CST7, EREG, POLR1D, BANF1, PFN1, NPTN, LIMCH1, DDX42, KRT15, RHOB, PIP, LCN2, CDKN1A, RAB17, DHRS7, DKK1, TMEM87A, CEBPB, BCL2A1,
RGCC, TEX10, ADORA2B, KRT13, CXCL1, DEFB1, SFRP1, KCNK3, IL6ST, TSC22D1, IER5, ZNF189, PRUNE2, WFDC2, FABP4, RIN2, TRIM29, CEMIP, RAB11FIP2, MMP8, DNAJC12, TOMM20, SPOCK1, SIK1, ARPP19,
PCNA, KCNJ15, FYB1, DEFA4, S100P, NOP10, OLR1, TF, FAIM, MYB, COX7A2L, LIPA, CACNB2, NEBL, DHRS2, CCL20, P2RX5, CD59, KLHL24, LY6H, PRR7, EIF5A, C5AR1, PDZD8, ARL6IP5,
ARHGAP26, RGS10, ID3, COPS7A, KRT23, C1QBP, SLC39A8, RBPMS, IGLL1, HACD3, KRR1, SPRY2, CDS2, DCK, PPP1R15A, KRT18, QDPR, CLIC5, DNAJB1, MMP10, ORC1, TPD52L2, YBX3, PRG2, KRT6A,
NTRK2, AKAP12, DNAJB9, ZMYM2, MUC4, RIPOR2, SERPINB2, LBH, JCHAIN, PLAT, STN1, MSLN, CYP1A1, SCNN1A, ZBED2, SLC2A3, ADM, FOSB, HSPH1, LGALS3BP, BHLHE41, GPRC5A, CLDN8, XCL1, SH3TC1,
CD1E, MME, CD74, AGTR1, TGFA, SLCO4A1, ST13, SUPV3L1, OXTR, TMEM100, OLFM4, TXNDC9, TNFAIP3, PLAC8, PDE4A, C3, BTBD1, CFB, JAG1, ANXA3, IL1B, ATF3, CAST, CRYAB, ERAP2,
HP, NCOA4, GALNT1, KRT7, TFDP2, CXCL13, TCL1A, RIN3, HBEGF, PI3, SVIL, PLK2, TACC2, CAPRIN1, SYNM, BAMBI, MPO, SPRR3, DUT, CD7, CEACAM1, EVI2A, TCN1, MUC5B

Down-regulated or lower (246):
ABCA6, ABCA8, ACO1, ADAMTS5, ADGRF5, ADGRG2, ADGRL2, ADRA2A, AGR2, AHR, ALDH2, ALDH6A1, ALDH9A1, AMMECR1, ANK2, ANXA5, ANXA6, AP2S1, ATP5IF1, BCHE, BGN, BLNK, BST2, C9, CA2,
CALB1, CALCA, CCL8, CDC20, CDH1, CDKN2C, CDKN3, CDO1, CEBPA, CENPF, CES1, CFH, CHI3L1, CHN1, CILP, CLIC2, CLTA, CLU, CNTNAP2, COL3A1, COMP, CPM, CROT, CSTA, CTSK,
CTTN, CXCL14, CYP1B1, DAPK1, DCAF10, DCN, DCTN3, DCXR, DDAH2, DENND1B, DHRS1, DIO1, DIRAS3, DKK2, DMAC2L, DMD, DMTF1, DNAJA3, DNM1L, DPP4, DPYD, ECM2, EDNRA, EFHD1, ELN,
EMP3, EPS15, ESYT1, ETFDH, F13A1, FAM3C, FANCG, FEZ1, FGFR2, FMO1, FOCAD, GABBR1, GAL, GALT, GAP43, GATM, GBP1, GCH1, GJA1, GLDC, GOLGA8H, GPR37, GRB14, GRHPR, GSTA1,
GSTM3, GULP1, GUSB, HDAC1, HES1, HMGB2, HMGN3, HOPX, HPGD, IFI30, IGSF3, IL11RA, IRF8, ISLR, ISYNA1, JAM2, KATNA1, KMO, KRT1, KRT2, LACTB2, LAMP5, LEPR, LGALS1, LGALS3,
LGR4, LMO4, LPAR1, LRCH4, LUM, LY6E, LY86, MAMLD1, MAP7, MAPKAPK2, MATN2, MDFIC, ME1, MECOM, MELK, MEOX2, MFAP2, MPDZ, MS4A6A, MTMR9, MYBL1, NAV3, NCAPD3, NCOA2, NDRG1,
NDUFS2, NEFH, NELL2, NID1, NID2, NIT1, NOTCH2, NPLOC4, OGN, OPN3, OSR2, OVGP1, P4HTM, PCCB, PCK1, PCOLCE, PDGFD, PDGFRA, PDGFRB, PDGFRL, PDIA4, PEX19, PHACTR2, PHLDA2, PLA2G2A,
PLAAT3, PLAGL1, PLCB3, PLEK, PLK1, PLP2, PLS3, PLXNC1, POSTN, PRPH, PRSS3, PSAT1, PSD3, PSIP1, PTGDS, PTK2, PTPRZ1, PTTG1, PWP1, RAB40B, RARRES2, RDH11, REEP1, RGS16, RGS3,
RNF38, RNH1, RPS4Y1, S100A8, S100B, SCRG1, SFRP4, SIGMAR1, SLC27A3, SLC46A3, SLIT2, SNX11, SORL1, SPINK2, SPINT2, SPP1, SRGN, STK10, STMN2, STOML2, TACSTD2, TAGLN2, TARP, TDO2, TENT5A,
THSD7A, TM4SF4, TM7SF2, TMEM106C, TMEM255A, TMSB15A, TPD52L1, TSPYL5, UCHL1, UGT2B15, USP15, USP18, UTRN, VCL, VCP, VLDLR, WLS, XPO7, ZBTB5, ZNF185, ZNF226
